Organism: Homo sapiens
Source: Harmonizome dataset LINCS L1000 CMAP CRISPR Knockout Consensus Signatures
Set type: gene perturbation
Association: gene-gene associations by differential expression of gene A following perturbation of gene B
Measurement: gene expression by L1000 assay

Increased expression (250):
SPRED2, HSPA1A, RGS5, GOLGA8A, HNRNPA1, ADGRF5, MAOA, PLAAT3, CFD, ADCY1, PNN, INSR, ITIH5, UCP2, LY6E, HOMER2, PKD1P1, FGFR1, COL15A1, NAV2, RXYLT1, FN1, PTK2, MGP, NFIB,
HSPB8, ARHGAP29, NBPF10, LSM5, FILIP1L, MTUS1, BMP4, EEF1A2, ESR1, LRRFIP1, CYP4B1, ZNF281, FKBP4, PLIN2, LPP, TFF1, GNAS, BST2, XIC, MKNK2, EPS8, NBEA, TNFRSF10B, ACKR3, H2AZ2,
IRS1, ANO1, CXCL14, ADGRG2, DPT, APOD, NPEPL1, FABP4, LRP4, OLFM1, AOPEP, ARNT2, TBC1D9, THBS4, SLC29A1, MYO1B, ERBB3, SAMD4A, SLCO3A1, VWF, DDR2, MGLL, MCM2, SPRY4, IL6,
SLC43A3, NETO2, KRT18, ARG2, CAV1, SETBP1, TIMP1, NPIPA1, SKIC2, MATN2, TGFBI, TMBIM6, CD40, CHN1, FBLN2, RBPJ, ELOVL2, AOC3, C4BPA, CYP2B6, SLC25A6, HOXC6, NFATC3, CST1, SLC38A1,
PTGER3, HELLS, MYH11, ZNF721, EDN3, DST, SNX13, SDC2, NPY1R, SFTPB, TFPI2, ARID1A, YBX3, SLC39A6, MBOAT7, TAX1BP1, NKTR, COL1A1, TESC, FADS3, ASPN, LIMCH1, SRSF4, SRSF11, SNRNP70,
SLIT2, FASN, EEF1D, MYO5C, KIF14, L1CAM, HSPA6, BRD4, STK39, EFNA1, DMBT1, FLT1, FHL1, USP22, ENPP2, RBM26, GABRE, DGKD, EIF6, MXRA5, DKFZP586I1420, RETREG1, ECPAS, MSX1, CNPY3,
PABPC3, BRCA1, CCNL2, ACKR1, CDV3, FADS1, CES1, SF3B1, PIK3C2B, TBX3, FBXW12, NINL, DEGS1, ITPR3, EIF2S3, ADAMTSL3, CD55, CHRDL1, TGM2, PPFIBP2, LMO2, BCL6, GRB14, NUDC, SPARCL1,
ACACB, RBM5, SCUBE2, UPF3A, SPOCK1, PTGS2, PDE10A, HMOX1, LPCAT1, ORC6, PUM1, PCSK5, ORC1, RABGGTB, NCK2, ZC3H11A, MAFB, MAPKAPK2, FKBP5, ZBTB35, CAV2, CASP2, FOXJ3, APOLD1, PROM1,
DYNLL1, SLC20A1, TRIB3, ZNF160, FNBP4, PTCH1, SHC1, SPG7, GPC3, DDX3X, TBL1X, CST3, CPSF6, PTPN3, CDH5, SLC6A14, WFDC2, TMEM204, HEATR1, ZNF638, OLA1, RNF44, ARHGEF40, BPIFA1, SRRT,
BAG3, PLXND1, PCBP2, HAUS2, KDM6A, KMT2A, STC1, MMP2, GRINA, FNBP1, ATAD2, HBP1, TXLNA, EIF4G1, STAT6, NASP, RBM6, GPR161, FIS1, PRR11, PLPP2, NVL, ANKLE2, CRK, RFX5

Decreased expression (250):
SSBP2, S100A8, S100A9, ID4, PI3, LTF, BBOX1, CHI3L1, VCAM1, BAMBI, COPS7A, RCAN1, PLBD1, UCHL1, PITX3, WT1, SERPINE2, CD69, HBD, GALNT1, AKR1C3, RGS1, HMGCS2, JCHAIN, HTRA1,
DLK1, CCNA1, TMEM14A, SLC15A2, LCN2, CD59, SCRG1, SPON1, FXYD3, S100A7, CLDN10, EFNB2, PDGFRA, TNFSF4, MGAM, S100A12, NAV3, KLF10, SAMSN1, HPGDS, AOC1, S100P, KLK6, ENC1, MAL,
NREP, GPR65, TRIB2, CRISP3, CSTA, TM4SF1, KIFAP3, SERPINI1, NPR3, FOLR1, STK38L, GBP1, APOBEC3G, GATM, DOK5, EVI2A, CLCN3, TIMM22, GCA, RNASE1, IGLL1, PDZK1IP1, ALOX5, COMMD3, RPS4Y1,
AKR7A2, PPP1R3C, WDR41, BLVRB, CEACAM8, EREG, IFITM1, GSAP, PADI2, BPI, PRKCA, LRRC17, GAS1, SELL, TCF21, SRGN, CD38, CST7, KLK8, ALDH7A1, CPA3, SLAMF7, ACE2, DIPK1A, LY96,
SLC44A4, PRDX4, CLC, CXCL10, ITM2A, RPA3, CLIC3, CSRP3, SNCA, RGS2, SRC, CD177, ZIC1, SAR1B, SATB2, CD48, FPR1, DCUN1D4, GPM6B, RTP4, DAPK1, SKP1, TARP, GUCY1B1, PTPRD,
RALB, COA3, CRIPT, AKR1B10, GIMAP6, FAM171A1, STX8, FCN1, FMO1, RNASE6, CALB1, SLC4A4, ECI2, GLDC, GSTA4, FABP7, FST, NSG1, TTLL1, SOX9, FAM30A, KRT5, GPM6A, EIF1AY, LAGE3,
AK4, APOO, MARCKS, CETN2, VEGFC, MAMLD1, PDLIM1, ARL4C, TNFRSF17, SLC14A1, OPTN, TUBB2A, PRKCQ, H2AC6, XYLT1, AMD1, TOX, B3GNT2, MAP7, PSMD10, NDUFA3, RGS4, RRAS, COPS4, HPSE,
LTBP1, BIRC5, IFITM2, ABCC4, GJA1, CEL, GLIPR1, AGT, DET1, RSAD2, KRT6A, DLEU1, GPR171, WASHC4, S100A6, SLC2A5, RAI14, F2RL1, ITK, APOBEC3A, HCLS1, ALG6, EPYC, IFI35, BTN3A3,
DEFA4, ARG1, TIPRL, IQGAP2, ATP5MJ, FGFR4, PHYH, SLC16A4, HOPX, FCER1A, DDX11, KLK10, POP4, DCN, KRT16, LAPTM4B, ALOX5AP, HACD1, GZMB, CRYL1, PPP3CB, DCXR, BTN3A1, LGALS2, NAP1L3,
CYTIP, PSMB3, FAM107A, SOSTDC1, SYNDIG1, SNX6, MYCL, SLPI, BAALC, HNMT, IL2RG, RIPOR2, HSPA2, GGH, ATP6V1B2, ANKRD27, IRF2, GALC, DEPP1, COX5B, IL7R, FKBP1B, TMEM158, DDX60, FOSL1

Gene list: CDR2L
cerebellar degeneration-related protein 2-like.  (NCBI Entrez Gene Database, 30850)
Link: https://ncbi.nlm.nih.gov/gene/30850
